BRD-K43620258_3,5-dichloro-2-hydroxy-N-(2-methoxy-5-phenylphenyl)benzenesulfonamide_RMGI_6.0_h_80.0_um
Homo sapiens, Harmonizome dataset LINCS L1000 CMAP Signatures of Differentially Expressed Genes for Small Molecules

Set type: small molecule perturbation
Association: gene-small molecule associations by differential expression of gene following small molecule perturbation
Measurement: gene expression by L1000 assay

Increased expression (133):
- 1060P11.3
- ACKR3 (atypical chemokine receptor 3)
- ANK3 (ankyrin 3)
- ANOS1 (anosmin 1)
- AQP1 (aquaporin 1 (Colton blood group))
- ARPP19 (cAMP regulated phosphoprotein 19)
- ATF3 (activating transcription factor 3)
- BAD (BCL2 associated agonist of cell death)
- BAG3 (BAG cochaperone 3)
- BCL6 (BCL6 transcription repressor)
- BEX3 (brain expressed X-linked 3)
- BHLHE40 (basic helix-loop-helix family member e40)
- BTG2 (BTG anti-proliferation factor 2)
- C3 (complement C3)
- CADM1 (cell adhesion molecule 1)
- CAST (calpastatin)
- CCL20 (C-C motif chemokine ligand 20)
- CCN1 (cellular communication network factor 1)
- CCNL1 (cyclin L1)
- CDKN1A (cyclin dependent kinase inhibitor 1A)
- COBLL1 (cordon-bleu WH2 repeat protein like 1)
- COL3A1 (collagen type III alpha 1 chain)
- COL4A5 (collagen type IV alpha 5 chain)
- COLEC12 (collectin subfamily member 12)
- CPE (carboxypeptidase E)
- CSRP1 (cysteine and glycine rich protein 1)
- CXCL1 (C-X-C motif chemokine ligand 1)
- CXCL2 (C-X-C motif chemokine ligand 2)
- CXCL3 (C-X-C motif chemokine ligand 3)
- CXCL8 (C-X-C motif chemokine ligand 8)
- DDIT3 (DNA damage inducible transcript 3)
- DDIT4 (DNA damage inducible transcript 4)
- DNAJB1 (DnaJ heat shock protein family (Hsp40) member B1)
- DPYD (dihydropyrimidine dehydrogenase)
- DPYSL3 (dihydropyrimidinase like 3)
- DSP (desmoplakin)
- DUSP2 (dual specificity phosphatase 2)
- DUSP6 (dual specificity phosphatase 6)
- EFEMP1 (EGF-like fibulin extracellular matrix protein 1)
- EFNA1 (ephrin A1)
- EGR1 (early growth response 1)
- EGR2 (early growth response 2)
- EGR3 (early growth response 3)
- ELL2 (elongation factor for RNA polymerase II 2)
- FOLH1 (folate hydrolase 1)
- FOLR1 (folate receptor alpha)
- FOSB (FosB proto-oncogene, AP-1 transcription factor subunit)
- FOSL1 (FOS like 1, AP-1 transcription factor subunit)
- FOSL2 (FOS like 2, AP-1 transcription factor subunit)
- GADD45A (growth arrest and DNA damage inducible alpha)
- GPC3 (glypican 3)
- GUSBP3 (GUSB pseudogene 3)
- HERPUD1 (homocysteine inducible ER protein with ubiquitin like domain 1)
- HES1 (hes family bHLH transcription factor 1)
- HEY1 (hes related family bHLH transcription factor with YRPW motif 1)
- HMGCS1 (3-hydroxy-3-methylglutaryl-CoA synthase 1)
- HSPA6 (heat shock protein family A (Hsp70) member 6)
- HSPD1 (heat shock protein family D (Hsp60) member 1)
- ICAM1 (intercellular adhesion molecule 1)
- ID1 (inhibitor of DNA binding 1)
- ID4 (inhibitor of DNA binding 4)
- IER2 (immediate early response 2)
- IER5 (immediate early response 5)
- IFI27 (interferon alpha inducible protein 27)
- IGKV1-5 (immunoglobulin kappa variable 1-5)
- IGKV4-1 (immunoglobulin kappa variable 4-1)
- IL6 (interleukin 6)
- INSIG1 (insulin induced gene 1)
- IRS1 (insulin receptor substrate 1)
- IRS2 (insulin receptor substrate 2)
- ISG15 (ISG15 ubiquitin like modifier)
- ISG20 (interferon stimulated exonuclease gene 20)
- JUN (Jun proto-oncogene, AP-1 transcription factor subunit)
- JUNB (JunB proto-oncogene, AP-1 transcription factor subunit)
- KHNYN (KH and NYN domain containing)
- KLF10 (KLF transcription factor 10)
- KLF6 (KLF transcription factor 6)
- KLF9 (KLF transcription factor 9)
- KLHL24 (kelch like family member 24)
- KRT14 (keratin 14)
- KRT19 (keratin 19)
- LDLR (low density lipoprotein receptor)
- LIF (LIF interleukin 6 family cytokine)
- LUM (lumican)
- MAFF (MAF bZIP transcription factor F)
- MAOA (monoamine oxidase A)
- MCL1 (MCL1 apoptosis regulator, BCL2 family member)
- MORC4 (MORC family CW-type zinc finger 4)
- MTUS1 (microtubule associated scaffold protein 1)
- MYC (MYC proto-oncogene, bHLH transcription factor)
- NEAT1 (nuclear paraspeckle assembly transcript 1)
- NEDD4L (NEDD4 like E3 ubiquitin protein ligase)
- NEDD9 (neural precursor cell expressed, developmentally down-regulated 9)
- NFIL3 (nuclear factor, interleukin 3 regulated)
- NFKBIA (NFKB inhibitor alpha)
- NR4A1 (nuclear receptor subfamily 4 group A member 1)
- NR4A2 (nuclear receptor subfamily 4 group A member 2)
- NR4A3 (nuclear receptor subfamily 4 group A member 3)
- NRIP1 (nuclear receptor interacting protein 1)
- ODC1 (ornithine decarboxylase 1)
- PDLIM5 (PDZ and LIM domain 5)
- PLEKHB1 (pleckstrin homology domain containing B1)
- PLK2 (polo like kinase 2)
- PPP1R15A (protein phosphatase 1 regulatory subunit 15A)
- PTP4A1 (protein tyrosine phosphatase 4A1)
- PTP4A3 (protein tyrosine phosphatase 4A3)
- RETREG1 (reticulophagy regulator 1)
- RGS1 (regulator of G protein signaling 1)
- RGS2 (regulator of G protein signaling 2)
- RGS5 (regulator of G protein signaling 5)
- RRAD (RRAD, Ras related glycolysis inhibitor and calcium channel regulator)
- SELE (selectin E)
- SFTPA2 (surfactant protein A2)
- SFTPB (surfactant protein B)
- SGK1 (serum/glucocorticoid regulated kinase 1)
- SIK1 (salt inducible kinase 1)
- SLC6A14 (solute carrier family 6 member 14)
- SOD2 (superoxide dismutase 2)
- SOX9 (SRY-box transcription factor 9)
- TACSTD2 (tumor associated calcium signal transducer 2)
- TENT5A (terminal nucleotidyltransferase 5A)
- TFPI (tissue factor pathway inhibitor)
- THBS2 (thrombospondin 2)
- TIPARP (TCDD inducible poly(ADP-ribose) polymerase)
- TM4SF1 (transmembrane 4 L six family member 1)
- TNFAIP3 (TNF alpha induced protein 3)
- TSC22D1 (TSC22 domain family member 1)
- UBQLN2 (ubiquilin 2)
- WLS (Wnt ligand secretion mediator)
- WSB1 (WD repeat and SOCS box containing 1)
- XBP1 (X-box binding protein 1)
- ZC3H12A (zinc finger CCCH-type containing 12A)
- ZNF331 (zinc finger protein 331)

Decreased expression (48):
- FAM3C (FAM3 metabolism regulating signaling molecule C)
- RNF167 (ring finger protein 167)
- CRABP2 (cellular retinoic acid binding protein 2)
- SLC30A1 (solute carrier family 30 member 1)
- CBX6 (chromobox 6)
- PRKAR2B (protein kinase cAMP-dependent type II regulatory subunit beta)
- TLCD3A (TLC domain containing 3A)
- CD58 (CD58 molecule)
- MAT2A (methionine adenosyltransferase 2A)
- ZMYND8 (zinc finger MYND-type containing 8)
- ACSL5 (acyl-CoA synthetase long chain family member 5)
- TGFBI (transforming growth factor beta induced)
- RAB13 (RAB13, member RAS oncogene family)
- CCND2 (cyclin D2)
- NPTX2 (neuronal pentraxin 2)
- TLE1 (TLE family member 1, transcriptional corepressor)
- CST7 (cystatin F)
- RNASE2 (ribonuclease A family member 2)
- HBD (hemoglobin subunit delta)
- FBXO11 (F-box protein 11)
- COL4A1 (collagen type IV alpha 1 chain)
- VCAN (versican)
- TRIB2 (tribbles pseudokinase 2)
- ACOT9 (acyl-CoA thioesterase 9)
- LBR (lamin B receptor)
- CEACAM1 (CEA cell adhesion molecule 1)
- HPRT1 (hypoxanthine phosphoribosyltransferase 1)
- TNS3 (tensin 3)
- ZBTB18 (zinc finger and BTB domain containing 18)
- STX1A (syntaxin 1A)
- KDELR2 (KDEL endoplasmic reticulum protein retention receptor 2)
- CSTA (cystatin A)
- PGBD5 (piggyBac transposable element derived 5)
- TCN1 (transcobalamin 1)
- BCL11A (BCL11 transcription factor A)
- MMD (monocyte to macrophage differentiation associated)
- LAMA3 (laminin subunit alpha 3)
- IGHM (immunoglobulin heavy constant mu)
- EFHD2 (EF-hand domain family member D2)
- S100A7 (S100 calcium binding protein A7)
- PLAGL1 (PLAG1 like zinc finger 1)
- ENC1 (ectodermal-neural cortex 1)
- POLG2 (DNA polymerase gamma 2, accessory subunit)
- VIM (vimentin)
- S100A9 (S100 calcium binding protein A9)
- FGFR3 (fibroblast growth factor receptor 3)
- TMEM45A (transmembrane protein 45A)
- FCN1 (ficolin 1)
